Screen: Cell-essential genes (PARP14-deficient cells) in PaTu 8988t, PARP14 knockout
Species: Homo sapiens
Database: BioGRID ORCS
Description: The authors noted that multiple components of the ATR DNA replication stress pathway were present in  the top 600 genes ranked by the RSA  analysis. They further investigated four genes among the top 600, in particular CHK1, TOPBP1, MRE11, and DNA2. This is a synthetic lethality screen with PARP14-knockout cells.
Cells: PaTu 8988t (Pancreatic Adenocarcinoma Cell Line)
Setup: Timecourse, 2 Weeks, PARP14 knockout
Phenotype: cell proliferation
Library: Brunello (human) (CRISPRn, knockout, Cas9)
Format: Pool, negative selection
Genes scored: 19112
Analysis: RSA
Study: Dhoonmoon A (2020), PMID 32542389

Hits (600):
RPS8, HNRNPU, RPS19, KLF5, ZFP36L1, MRPL57, HGC6.3, PGP, TKT, ZCRB1, TEDC1, NMT1, RPA3, MTBP, ABT1, MARS2, CHEK1, RPE, RPL21, TMCO6, WDR83, ECD, RFC3, TSLIG1, ACTR1A,
RPS25, SMG6, TRAF2, PHB1, EIF1AX, UBA6, PDCD2, POLRMT, STRAP, ALDOA, CDC7, DDX42, ARID5A, HSPA5, ANKRD46, RPF2, U2AF1, RACK1, CENPL, RPS16, GTF2H1, PGLS, ZNF511, POLG2, FOLH1,
LSM8, RPS23, CSNK1A1, TWNK, PRR20E, CEBPZ, MARCHF5, WDR55, H2BC13, MCL1, DNLZ, TASOR, UBE2I, RPS11, DDX27, IMP3, TRMT112, RPIA, PRORP, WASHC1, RPS20, ZBTB17, RRP9, C19orf53, TCP1,
GNL3, CNOT1, CDC123, UROD, DDX21, CCT4, XRCC3, NDUFV1, RPS3A, RBFA, GRB2, RPS27A, PTPMT1, PREB, KLHL42, TBC1D3H, FDX1, PRELID3B, CDC37, MTERF4, MOB4, HNRNPC, PNPT1, SRSF11, PMPCA,
RPN1, SFPQ, UTP15, COMMD3, NIP7, EEF1A1, COX20, PPP1CA, POLR1G, HMBS, EARS2, ELOC, PKM, SEH1L, TFAM, FEN1, MTPN, YARS2, PRPF38A, GINS2, RAD51C, FBN2, MYLIP, B3GAT3, RPS15,
PFDN6, UQCRQ, COX17, XPO5, SART1, NCAPG2, TANGO6, SRSF1, USO1, SNRNP40, NAA25, U2AF2, RNH1, AGAP2, TAF10, PCYT1A, SARS2, DNAJA1, ITPK1, GATC, ANKRD17, ANAPC5, ZNHIT3, FBXO42, CDC40,
FTO, DHX35, GFPT1, GPHRA, TXN2, PELO, SUPT20H, DDX10, ETF1, EXOSC2, PCBP1, HSD17B12, SNRPG, CUL3, URB2, ZEB1, FDXR, PSMB5, TAF2, IPO13, UXS1, SLC3A2, TBCC, ADSL, FAU,
GFM1, CDC23, CHORDC1, MYH9, MEN1, UQCRC1, NSA2, RPL10A, REXO2, LIPT2, TYMS, H3C14, TINF2, CCNH, RTCB, PNO1, INTS8, MPLKIP, RPL19, RB1CC1, MIS18A, TUFM, MED19, RPL8, TPI1,
PSMF1, CTU2, SUZ12, B4GALT7, DOLK, PRMT5, TAF1C, DPH1, TBC1D3D, AK6, NOP2, ELP3, PPP1R7, DDX51, SLF1, VHL, AKAP4, SMN1, B3GNT2, TRAPPC4, HSD17B10, METTL14, DGCR8, NPIPB6, PUF60,
ERC2, ZNF224, GPI, SYS1, GGCX, HNRNPA1, RBMX, UTP4, MRPL32, NOP56, LTO1, CWC22, GOLGA8O, RBM10, GRPEL1, PSMG3, RTN4IP1, GMPS, RPS7, WDHD1, DHFR, TIMM13, TENT5A, JTB, MRPL52,
KRT18, RPN2, BNIP1, WDR1, BRD2, SAP18, GPR151, PGM3, DTYMK, MRPL39, PPP1R8, GET4, RPS27, TOPBP1, PPP6C, SYT7, MRPS25, SELENOW, TAF6L, UTP25, ATG7, NONO, PRPF8, NOC4L, EIF2B1,
FIBP, CHERP, MRPL14, PMF1, CENPS-CORT, EIF3D, G6PD, GFM2, U2SURP, MAD2L2, EIF2S1, PPP4C, EIF3H, ELOVL1, ATG10, TRIM37, SLC22A8, CFAP20, SCO2, TSR2, FAM13B, PIWIL4, LARS2, IGBP1, NUDT21,
DUSP11, DARS2, PET117, NXPE3, PRPF3, HNRNPR, CNOT3, SEC23A, DCTN6, DAD1, POLR3H, FBL, NAA20, RPLP0, UBE2V1, UQCRFS1, MED30, RTTN, FBXW11, NUCLEOLIN, TPX2, UQCRB, SNRNP35, ADRB1, DPAGT1,
CDCA3, PSMB2, PHF21A, PCDHA9, DPH5, NUDT9, AFG2B, NUP58, RPL9, CERS2, PRMT1, TXN, XPO1, CENPM, CCT6A, TIPARP, EIF2AK4, RARS2, GGPS1, DARS1, NDOR1, MAEA, MARS1, SF3B3, MRPL4,
RPUSD4, ZER1, CAPZB, UBE2H, CENPK, MRPS18A, NLE1, EAF1, MPHOSPH10, RPP21, MDN1, RPS3, SHANK2, ERH, RAB29, ZFYVE16, SERPINB6, TUBGCP3, ALG6, GPHRB, ILRUN, TERF2, MRPL53, SERBP1, LSM6,
NOL10, MRPL22, MBTPS1, TPRN, DCTN2, PPIL1, STX18, SCGB1D2, ROMO1, TADA2B, TAMM41, ARPC4, AMIGO2, ATP1B3, TFDP1, TRMT10A, CENATAC, SETDB1, POP5, RPL26, DROSHA, TMX2, INSRR, ANAPC4, ATP9A,
RBX1, BAP1, HCFC1, POGLUT2, SPC24, LARP4B, TRIT1, THAP12, TADA1, PITRM1, MTHFD1, PSTK, DDX47, PRPF38B, ZSCAN26, KCNA10, DPY30, SLC10A7, PPP6R3, ATP5PD, CD8B, ANAPC13, RAB5B, HAO1, MRPL12,
USP47, TACC3, DNA2, RAD9A, CLEC18C, EIF6, NLRP3, NBPF10, SPCS2, SPDL1, MTMR12, MRPL16, NHLRC2, CCDC141, KCMF1, LONP2, FBXO11, NUP205, CCDC127, COX4I1, ZBBX, SF3B5, TGFBR1, RABGAP1, FSIP2,
SRF, SSU72, XPNPEP1, PPA2, RPS2, AP3S1, GRM4, USPL1, NOM1, MRE11, WDR3, S100A7, TRIM28, RPS4X, MRPS23, EP300, CHUK, DKC1, JMJD6, DIS3L, GTPBP4, CDK5RAP1, EIF4ENIF1, YARS1, EIF2B3,
ATG12, RAN, DONSON, COPS2, BCLAF1, TMED2, PARS2, EEFSEC, RWDD1, TOMM22, TM4SF18, SETD1A, JUNB, PAXIP1, MRPL1, INPP5F, MTG1, RNMT, MATR3, FRG2B, RNGTT, BMAL2, EIF5A, DTL, MRPL23,
TRABD2A, ASXL2, SMC3, CALML5, FARS2, PAFAH1B1, OR51V1, MLLT10, USP17L18, PPIAL4E, KDSR, ZNF182, EIF2S2, BCS1L, PMVK, EHF, OR7E24, UBIAD1, WASHC5, HARS1, CRNKL1, LSG1, NUDT6, PHKA2, ATP5F1A,
OGT, ANKRD49, ZNF391, GMPPB, DOLPP1, METTL3, FOXD4L6, SURF6, CCDC9, ARL2, DYNC1LI1, MCF2L, SOX15, ATG5, RMND1, RPL13A, ADSS2, MECR, DNAJC9, COX15, NUP214, NHP2, TRAPPC13, KCND1, ELL3,
GRSF1, CIAO3, DDX6, TSC22D1, SEPHS2, MRPS6, NCOR2, DHRS3, H2AC20, CHCHD4, CWF19L1, MRPL37, SLC4A7, LIN7C, MYO7A, SLC25A46, YPEL5, LCN8, WDR77, BRMS1, SUGP2, RPL23A, LRRK2, HNRNPH3, ECT2,
NDST4, NYAP1, KLRD1, FCRL6, PGR, POLR2I, ATG9A, AFF3, ARHGEF28, DDX1, TCERG1, BTBD8, PRIM2, RPL15, LAMTOR3, BCL2L1, GATB, TARDBP, RPL37A, ELP1, DHX9, GAN, CDC6, CEP170, PDCD6IP
